Organism: Homo sapiens
Source: Harmonizome dataset Carcinogenome Chemical Perturbation Carcinogenicity Signatures
Set type: small molecule perturbation
Association: gene-small molecule perturbation associations by differential expression of gene following small molecule perturbation
Measurement: gene expression by L1000 assay

Increased expression (10):
MAP7, VAV3, ARID5B, NR3C1, RBP4, SNCA, BTK, CHN1, CHEK1, NFIL3

Decreased expression (8):
XPNPEP1, PSIP1, ANXA2, SLC35F2, TOR1A, CANT1, TUBB6, NGRN

Set: CRCGN017_MCF10A.TP53.M_24H:H13
benzoin 100.46 um perturbation at 24 h in MCF10A.TP53.M (Carcinogenome)
